Gene list: L-Thyroxine (sodium salt pentahydrate)_SNU-423
Species: Homo sapiens
Database: Harmonizome dataset Tahoe Therapeutics Tahoe 100M Perturbation Atlas
Description: L-Thyroxine (sodium salt pentahydrate) perturbation in SNU-423 cell line (Tahoe Therapeutics)
Set type: drug perturbation
Association: gene-drug perturbation associations by differential expression of gene following drug perturbation
Measurement: gene expression by RNA-seq

Increased expression (100):
- AKAP12 (A-kinase anchoring protein 12)
- VEGFA (vascular endothelial growth factor A)
- PDE10A (phosphodiesterase 10A)
- ELL2 (elongation factor for RNA polymerase II 2)
- UGCG (UDP-glucose ceramide glucosyltransferase)
- BNIP3 (BCL2 interacting protein 3)
- ADM (adrenomedullin)
- P4HA1 (prolyl 4-hydroxylase subunit alpha 1)
- NDRG1 (N-myc downstream regulated 1)
- IGFBP3 (insulin like growth factor binding protein 3)
- GOLGA4 (golgin A4)
- UBA6 (ubiquitin like modifier activating enzyme 6)
- RPS6 (ribosomal protein S6)
- PLOD2 (procollagen-lysine,2-oxoglutarate 5-dioxygenase 2)
- ESYT2 (extended synaptotagmin 2)
- FTH1 (ferritin heavy chain 1)
- HIVEP2 (HIVEP zinc finger 2)
- NAMPT (nicotinamide phosphoribosyltransferase)
- MSN (moesin)
- MXI1 (MAX interactor 1, dimerization protein)
- SFTPA2 (surfactant protein A2)
- HSP90B1 (heat shock protein 90 beta family member 1)
- STC1 (stanniocalcin 1)
- ERO1A (endoplasmic reticulum oxidoreductase 1 alpha)
- LRRFIP1 (LRR binding FLII interacting protein 1)
- VCAN (versican)
- ATP13A3 (ATPase 13A3)
- TENT5A (terminal nucleotidyltransferase 5A)
- RPS2 (ribosomal protein S2)
- ERRFI1 (ERBB receptor feedback inhibitor 1)
- NGLY1 (N-glycanase 1)
- EEF1A1 (eukaryotic translation elongation factor 1 alpha 1)
- PGK1 (phosphoglycerate kinase 1)
- PPARD (peroxisome proliferator activated receptor delta)
- OPTN (optineurin)
- SETD5 (SET domain containing 5)
- KCNMA1 (potassium calcium-activated channel subfamily M alpha 1)
- KMT2E (lysine methyltransferase 2E (inactive))
- EIF1 (eukaryotic translation initiation factor 1)
- HIF1A (hypoxia inducible factor 1 subunit alpha)
- SPARC (secreted protein acidic and cysteine rich)
- ABCA1 (ATP binding cassette subfamily A member 1)
- IGFN1 (immunoglobulin like and fibronectin type III domain containing 1)
- ETS1 (ETS proto-oncogene 1, transcription factor)
- RBPJ (recombination signal binding protein for immunoglobulin kappa J region)
- ANO6 (anoctamin 6)
- NPEPPS (aminopeptidase puromycin sensitive)
- MYH9 (myosin heavy chain 9)
- RAB6A (RAB6A, member RAS oncogene family)
- SLC2A3 (solute carrier family 2 member 3)
- BTG1 (BTG anti-proliferation factor 1)
- KTN1 (kinectin 1)
- SPTBN1 (spectrin beta, non-erythrocytic 1)
- NR3C1 (nuclear receptor subfamily 3 group C member 1)
- FHIP1A (FHF complex subunit HOOK interacting protein 1A)
- TANC2 (tetratricopeptide repeat, ankyrin repeat and coiled-coil containing 2)
- RAI14 (retinoic acid induced 14)
- BACE2 (beta-secretase 2)
- HELZ (helicase with zinc finger)
- MMP12 (matrix metallopeptidase 12)
- PRKRIP1 (PRKR interacting protein 1)
- SNX9 (sorting nexin 9)
- TRIO (trio Rho guanine nucleotide exchange factor)
- CD44 (CD44 molecule (IN blood group))
- TSC22D2 (TSC22 domain family member 2)
- SCAF11 (SR-related CTD associated factor 11)
- ZNF395 (zinc finger protein 395)
- BRD2 (bromodomain containing 2)
- PLIN2 (perilipin 2)
- HLA-A (major histocompatibility complex, class I, A)
- RBCK1 (RANBP2-type and C3HC4-type zinc finger containing 1)
- SRP54 (signal recognition particle 54)
- ZNF292 (zinc finger protein 292)
- TNFAIP3 (TNF alpha induced protein 3)
- AFF4 (ALF transcription elongation factor 4)
- LDHA (lactate dehydrogenase A)
- SCD (stearoyl-CoA desaturase)
- MAP4K5 (mitogen-activated protein kinase kinase kinase kinase 5)
- WDFY1 (WD repeat and FYVE domain containing 1)
- ARRDC3 (arrestin domain containing 3)
- RNF24 (ring finger protein 24)
- GRIN2A (glutamate ionotropic receptor NMDA type subunit 2A)
- SNX3 (sorting nexin 3)
- KMT2C (lysine methyltransferase 2C)
- GBE1 (1,4-alpha-glucan branching enzyme 1)
- MYO1B (myosin IB)
- KDM2A (lysine demethylase 2A)
- SPAG9 (sperm associated antigen 9)
- WDR45B (WD repeat domain 45B)
- MATR3 (matrin 3)
- PTBP3 (polypyrimidine tract binding protein 3)
- RFX2 (regulatory factor X2)
- USP37 (ubiquitin specific peptidase 37)
- RNF145 (ring finger protein 145)
- IGFBP7 (insulin like growth factor binding protein 7)
- MMAB (metabolism of cobalamin associated B)
- SEC24A (SEC24 homolog A, COPII component)
- BNIP3L (BCL2 interacting protein 3 like)
- RPS6KA3 (ribosomal protein S6 kinase A3)
- PKM (pyruvate kinase M1/2)

Decreased expression (100):
FRMD4A, DCBLD2, SOD2, TMSB10, IQCJ-SCHIP1, HMGA2, GLIS3, AHNAK, RPL23, RPS24, PARP14, RIGI, VIM, FAM20C, VCL, COL1A1, RPS27A, NABP1, HNRNPA2B1, FN1, INTS6, STAT1, RNF213, EXT1, HSPA5,
IMMP2L, FLNA, HDAC9, BICC1, MARCKS, ARL6IP1, THBS1, TNS3, ZFAND3, IFI6, DST, ABL2, CDH13, ACTG1, ZNFX1, RAD51B, TPT1, GLIPR1, IFI16, HSP90AA1, ANXA2, RPS4X, MT2A, NAV1, MX1,
ZSWIM6, TPM1, TOP2A, HNRNPH1, UBC, PTK2, LPP, RPLP2, IER3, C6orf62, ATXN1, PLSCR1, NUCKS1, RPS21, EIF4A1, SLC35F3, SPDYA, PTMA, SRGN, HELZ2, TBC1D5, ST13, ACSL4, RBMS3, COL1A2,
RPL35A, RRBP1, SMURF2, RALY, SMAD3, ABHD12, OAS2, ASPH, ADAM12, UBE2E2, SDC4, RAB7A, COL5A1, TUBB, GNAS, OAS3, DIAPH2, PRRC2B, ANKS1B, THBS2, ANKRD1, ACTN4, SP100, MYCBP2, RHEB
